Organism: Homo sapiens
Source: Enrichr library LINCS L1000 Chem Pert
Set type: genes differentially expressed after treatment with a drug or compound
Resource: https://clue.io/

Up-regulated or higher (83):
- NRSN2 (neurensin 2)
- ELK4 (ETS transcription factor ELK4)
- MRM2 (mitochondrial rRNA methyltransferase 2)
- DTNA (dystrobrevin alpha)
- PLCE1 (phospholipase C epsilon 1)
- MTF2 (metal response element binding transcription factor 2)
- ARHGAP19 (Rho GTPase activating protein 19)
- ARHGAP22 (Rho GTPase activating protein 22)
- APOOL (apolipoprotein O like)
- ECEL1 (endothelin converting enzyme like 1)
- NR0B1 (nuclear receptor subfamily 0 group B member 1)
- HUNK (hormonally up-regulated Neu-associated kinase)
- ANGPT2 (angiopoietin 2)
- ASB4 (ankyrin repeat and SOCS box containing 4)
- CXCR3 (C-X-C motif chemokine receptor 3)
- KIF17 (kinesin family member 17)
- NR2F6 (nuclear receptor subfamily 2 group F member 6)
- ITGA2B (integrin subunit alpha 2b)
- VIPAS39 (VPS33B interacting protein, apical-basolateral polarity regulator, spe-39 homolog)
- KCNJ12 (potassium inwardly rectifying channel subfamily J member 12)
- EXT1 (exostosin glycosyltransferase 1)
- CDK10 (cyclin dependent kinase 10)
- NCR3 (natural cytotoxicity triggering receptor 3)
- ADRA1A (adrenoceptor alpha 1A)
- APOA1 (apolipoprotein A1)
- STC1 (stanniocalcin 1)
- DIPK2B (divergent protein kinase domain 2B)
- HNRNPH2 (heterogeneous nuclear ribonucleoprotein H2)
- GYG2 (glycogenin 2)
- COCH (cochlin)
- CHML (CHM like Rab escort protein)
- NPAS2 (neuronal PAS domain protein 2)
- LPAL2 (lipoprotein(a) like 2 (pseudogene))
- GRB7 (growth factor receptor bound protein 7)
- TM4SF1 (transmembrane 4 L six family member 1)
- CTRB2 (chymotrypsinogen B2)
- ANAPC5 (anaphase promoting complex subunit 5)
- CCND2 (cyclin D2)
- ATXN10 (ataxin 10)
- CLCNKB (chloride voltage-gated channel Kb)
- CYP39A1 (cytochrome P450 family 39 subfamily A member 1)
- NOX4 (NADPH oxidase 4)
- SMARCA4 (SWI/SNF related BAF chromatin remodeling complex subunit ATPase 4)
- NTRK1 (neurotrophic receptor tyrosine kinase 1)
- ATP6V0E1 (ATPase H+ transporting V0 subunit e1)
- HNRNPA3 (heterogeneous nuclear ribonucleoprotein A3)
- CPA1 (carboxypeptidase A1)
- ZNF365 (zinc finger protein 365)
- ETF1 (eukaryotic translation termination factor 1)
- ATP2A3 (ATPase sarcoplasmic/endoplasmic reticulum Ca2+ transporting 3)
- COX7C (cytochrome c oxidase subunit 7C)
- NBR1 (NBR1 autophagy cargo receptor)
- IGSF3 (immunoglobulin superfamily member 3)
- CPA2 (carboxypeptidase A2)
- HAVCR1 (hepatitis A virus cellular receptor 1)
- CD84 (CD84 molecule)
- NRTN (neurturin)
- KNOP1 (lysine rich nucleolar protein 1)
- BIK (BCL2 interacting killer)
- SEPTIN6 (septin 6)
- IL21R (interleukin 21 receptor)
- ARHGDIA (Rho GDP dissociation inhibitor alpha)
- ADAMTS8 (ADAM metallopeptidase with thrombospondin type 1 motif 8)
- C6orf62 (chromosome 6 open reading frame 62)
- ANK2 (ankyrin 2)
- PTPRJ (protein tyrosine phosphatase receptor type J)
- GPRASP3 (G protein-coupled receptor associated sorting protein family member 3)
- DPYSL4 (dihydropyrimidinase like 4)
- MEIS3P1 (Meis homeobox 3 pseudogene 1)
- HSPG2 (heparan sulfate proteoglycan 2)
- DSP (desmoplakin)
- ATP5MJ (ATP synthase membrane subunit j)
- DEPTOR (DEP domain containing MTOR interacting protein)
- MTMR7 (myotubularin related protein 7)
- HCRTR2 (hypocretin receptor 2)
- PRKCI (protein kinase C iota)
- DICER1 (dicer 1, ribonuclease III)
- MAP2K2 (mitogen-activated protein kinase kinase 2)
- PPP1R7 (protein phosphatase 1 regulatory subunit 7)
- CCNC (cyclin C)
- OLFML2B (olfactomedin like 2B)
- BBIP1 (BBSome interacting protein 1)
- ESR1 (estrogen receptor 1)

Down-regulated or lower (104):
SMC1A, CYP3A5, RHOV, CCT8L2, CALML5, APOD, EML3, CYTH1, DNAJC1, IKBKE, HDAC6, PLS1, ITPR2, CTNND1, IKBKB, OXA1L, POU4F2, FAM53C, APOC4, GPR65, RPL18, RECK, CALM1, FAIM, LRP10,
IGHM, ZNF821, ADAP2, BHLHE40, GRM1, GDPD5, MAB21L4, EEF1D, EGR1, SCP2, SLC22A1, BCR, GTF2H5, ASAP3, CENPC, IMPDH1, FKSG49, ERN2, AMACR, ZNF586, PHGDH, LHX1, SLC3A2, CEP85, CCZ1,
SMIM8, HMBS, SGCB, PLXNA1, ZNF91, STAT3, CNOT4, ADH5, PAX8, SHB, COL14A1, SMYD3, ASGR2, TBP, NOSIP, ABCC2, HFE, CHMP6, RAB11B, CNN3, TCERG1, TIMP2, RBM15B, CCDC144A, COASY,
GABRA4, SSTR3, GRB10, AMDHD2, HSD17B11, CEBPA, MUC1, CBL, ENGASE, JADE2, PTK2B, PSMD2, HSPH1, DHRS9, GAPVD1, HEG1, FBP2, SORBS3, MAPKAPK5-AS1, BRCA2, CACFD1, STXBP2, EXOSC2, AMPD3, AUP1,
AURKA, CASP3, CDK9, FIS1

Set: CPC013 SKB 24H-hy-11009-10.0
